Set: EFS
Species: Homo sapiens
Database: Harmonizome dataset CM4AI KOLF21J CRISPRi Gene Perturbation Atlas
Description: embryonal Fyn-associated substrate. The longest protein isoform encoded by this gene contains an SH3 domain, which is known to be important in intracellular signal transduction. The protein encoded by a similiar gene in mice was shown to bind to SH3 domains of protein-tyrosine kinases. The function of this gene is unknown. Three alternatively spliced variants encoding different isoforms have been described for this gene. [provided by RefSeq, Mar 2013] (NCBI Entrez Gene Database, 10278)
Set type: gene perturbation
Association: gene-gene perturbation associations by differential expression of gene A following perturbation of gene B
Measurement: gene expression by RNA-seq

Increased expression (243):
OR2A25, GJB4, CSMD3, LRG1, MUSK, GABRA6, CCL3L3, SFXN3, PECAM1, SP7, CDKN2B, GSTM5, SLC22A14, PIGZ, TARP, OR52A5, PON1, PDYN, HES5, SLC25A47, DUSP10, SLC39A5, ANKRD34A, C2orf80, SPHK1,
MYL3, MYL4, HIC1, PRDM8, PANO1, CCDC83, NRSN1, FXYD2, HLA-DPA1, SLC39A12, TTLL2, CRIP2, ANKK1, C8orf74, SHD, S100A5, TBATA, STOML1, SLC37A2, OLIG3, ATP13A4, CATSPERQ, ZNF726, ZAR1, MCHR1,
HBG2, CAPN9, PNLIPRP1, FIMP1, SLC2A7, MUSTN1, OTOA, STING1, DRC5, CIMIP4, PNMA6F, ANKRD42-DT, NHERF4, GREP1, DNAAF6, ANKRD40CL, GPAT3, APOBEC3G, DOK2, TSPAN1, CFAP45, HSPB6, SLC22A25, OR8D4, NXPE2,
ARL5C, DMP1, KLHL33, NKX2-5, PIWIL2, SPDYC, OSTN, CSAG1, WDR93, SOAT2, TAS1R1, PTCHD3, CNTFR, GLIPR1L2, S100B, IZUMO1, PKDREJ, PMP2, DNTT, TBPL2, SERPIND1, TEKT5, SPRN, THBD, FBXL22,
FSHR, UTS2B, PRSS55, CTXN2, GRIN3B, ANKRD31, ABCB1, G0S2, APOF, HPX, SLC6A12, C16orf78, CPA4, CPA2, HTR1E, PRM1, ODF1, KLF4, S100Z, AGXT2, ACOX2, TP53AIP1, LMOD2, IL40, PSORS1C1,
VSTM1, DBH, PLGLB2, BIN2, MSANTD1, OSR1, NKPD1, ADCY4, TRPM2, DKK1, RAB7B, CCDC78, SFTA2, EVI2A, GCNT3, EIF4E1B, ITGAM, ARHGAP40, ORM2, CD28, CFAP61, POTEF, PRSS38, PRSS37, CTSS,
TMEM86A, OR4D2, TMEM86B, PSG9, C1R, ZDHHC11B, BLOC1S3, SLC8A3, IQCN, GGNBP2, GDI1, PIGT, KCNE3, TLL2, DNAJA1, CSNK1E, CCT6B, UTP6, MIEF2, PRH1-TAS2R14, TENT5D, CALR3, SGCG, SLC6A3, SH3RF2,
BMP6, BTK, IL17C, MRPL21, GID8, ZNF367, MAD2L1BP, ARHGAP19, CCNB1IP1, ULK2, DHRS7, TBX10, LOC124902694, GAA, PUM2, KCNA7, GCKR, SKIC2, NIPSNAP3A, POLR3G, SENP2, SPTSSA, GIN1, HMGN1, ANO10,
RHD, CIRBP, RPL27, TVP23A, B3GALT6, EMB, JPH3, TESMIN, FXYD5, KPNA1, PLA2G2C, HSPE1, ZFYVE27, ANKH, KLHL24, ZNHIT2, FOXB1, RPS16, ENC1, NUB1, CAMKK2, NOP56, HSP90AB1, IFT52, EEF1A1,
PAQR4, CXADR, UCHL3, CNTN4, UBE2C, GRAMD1C, RBPMS, AKNA, KCNN1, RGL3, RPL5, RPS18, R3HDM4, SPATA24, MEF2A, RXRB, SMC3, ATG3

Decreased expression (120):
- THADA (THADA armadillo repeat containing)
- PCDHA4 (protocadherin alpha 4)
- MUC16 (mucin 16, cell surface associated)
- NPR2 (natriuretic peptide receptor 2)
- FCSK (fucose kinase)
- INPP5J (inositol polyphosphate-5-phosphatase J)
- KCTD19 (potassium channel tetramerization domain containing 19)
- C5AR1 (complement C5a receptor 1)
- NUTM2G (NUT family member 2G)
- RBPJL (recombination signal binding protein for immunoglobulin kappa J region like)
- TEX22 (testis expressed 22)
- MAGEL2 (MAGE family member L2)
- TSNAXIP1 (translin associated factor X interacting protein 1)
- XKRX (XK related X-linked)
- IL1R1 (interleukin 1 receptor type 1)
- DNAH10 (dynein axonemal heavy chain 10)
- CHRNA10 (cholinergic receptor nicotinic alpha 10 subunit)
- NR4A3 (nuclear receptor subfamily 4 group A member 3)
- LGALS9 (galectin 9)
- CPO (carboxypeptidase O)
- NOXRED1 (NADP dependent oxidoreductase domain containing 1)
- POU3F4 (POU class 3 homeobox 4)
- GALNT9 (polypeptide N-acetylgalactosaminyltransferase 9)
- OPN1SW (opsin 1, short wave sensitive)
- CDKN2A (cyclin dependent kinase inhibitor 2A)
- GGACT (gamma-glutamylamine cyclotransferase)
- HES3 (hes family bHLH transcription factor 3)
- TICAM1 (TIR domain containing adaptor molecule 1)
- P2RY13 (purinergic receptor P2Y13)
- FBXO15 (F-box protein 15)
- HGF (hepatocyte growth factor)
- RXFP1 (relaxin family peptide receptor 1)
- UBE2L5 (ubiquitin conjugating enzyme E2 L5)
- CCNP (cyclin P)
- MARCHF10 (membrane associated ring-CH-type finger 10)
- CATIP (ciliogenesis associated TTC17 interacting protein)
- ACRBP (acrosin binding protein)
- TNNI1 (troponin I1, slow skeletal type)
- SH2D4B (SH2 domain containing 4B)
- NPIPA2 (nuclear pore complex interacting protein family member A2)
- LINGO3 (leucine rich repeat and Ig domain containing 3)
- KLHL6 (kelch like family member 6)
- RSPH10B2 (radial spoke head 10 homolog B2)
- BORCS6 (BLOC-1 related complex subunit 6)
- ELAPOR1 (endosome-lysosome associated apoptosis and autophagy regulator 1)
- PRIMA1 (proline rich membrane anchor 1)
- MYLK4 (myosin light chain kinase family member 4)
- SCN2A (sodium voltage-gated channel alpha subunit 2)
- NPAS3 (neuronal PAS domain protein 3)
- TRAPPC13 (trafficking protein particle complex subunit 13)
- TMEM198 (transmembrane protein 198)
- PEX11B (peroxisomal biogenesis factor 11 beta)
- SLITRK4 (SLIT and NTRK like family member 4)
- STAC2 (SH3 and cysteine rich domain 2)
- SATL1 (spermidine/spermine N1-acetyl transferase like 1)
- TMEM170B (transmembrane protein 170B)
- MBLAC2 (metallo-beta-lactamase domain containing 2)
- CYTH2 (cytohesin 2)
- BORCS7 (BLOC-1 related complex subunit 7)
- SIDT2 (SID1 transmembrane family member 2)
- UVRAG (UV radiation resistance associated)
- SLC1A5 (solute carrier family 1 member 5)
- ST6GALNAC5 (ST6 N-acetylgalactosaminide alpha-2,6-sialyltransferase 5)
- ZBTB7B (zinc finger and BTB domain containing 7B)
- CHD8 (chromodomain helicase DNA binding protein 8)
- RUFY2 (RUN and FYVE domain containing 2)
- RTCA (RNA 3'-terminal phosphate cyclase)
- HYLS1 (HYLS1 centriolar and ciliogenesis associated)
- ALDH18A1 (aldehyde dehydrogenase 18 family member A1)
- ACIN1 (apoptotic chromatin condensation inducer 1)
- PANX1 (pannexin 1)
- C1orf198 (chromosome 1 open reading frame 198)
- ATP11B (ATPase phospholipid transporting 11B (putative))
- MON1A (MON1 vesicular trafficking associated A)
- KLHL14 (kelch like family member 14)
- SPOUT1 (SPOUT domain containing methyltransferase 1)
- SMPDL3B (sphingomyelin phosphodiesterase acid like 3B)
- CNTN1 (contactin 1)
- GMPS (guanosine monophosphate synthase)
- TBCA (tubulin folding cofactor A)
- RSKR (ribosomal protein S6 kinase related)
- AK4 (adenylate kinase 4)
- ZNF25 (zinc finger protein 25)
- AGER (advanced glycosylation end-product specific receptor)
- ACSL1 (acyl-CoA synthetase long chain family member 1)
- ZBTB48 (zinc finger and BTB domain containing 48)
- TSLIG3C (tRNA splicing ligase complex subunit 3C)
- GABRB2 (gamma-aminobutyric acid type A receptor subunit beta2)
- GRIN3A (glutamate ionotropic receptor NMDA type subunit 3A)
- PKIB (cAMP-dependent protein kinase inhibitor beta)
- CYP2S1 (cytochrome P450 family 2 subfamily S member 1)
- LHFPL2 (LHFPL tetraspan subfamily member 2)
- CAMK2D (calcium/calmodulin dependent protein kinase II delta)
- ATP5MJ (ATP synthase membrane subunit j)
- RNF40 (ring finger protein 40)
- CACNA1D (calcium voltage-gated channel subunit alpha1 D)
- NELFE (negative elongation factor complex member E)
- FCF1 (FCF1 rRNA-processing protein)
- MMP15 (matrix metallopeptidase 15)
- RAB35 (RAB35, member RAS oncogene family)
- CCDC148 (coiled-coil domain containing 148)
- DCAF1 (DDB1 and CUL4 associated factor 1)
- SUN2 (Sad1 and UNC84 domain containing 2)
- RUBCNL (rubicon like autophagy enhancer)
- ASB1 (ankyrin repeat and SOCS box containing 1)
- RHOT2 (ras homolog family member T2)
- HESX1 (HESX homeobox 1)
- TMEM154 (transmembrane protein 154)
- STN1 (STN1 subunit of CST complex)
- PIANP (PILR alpha associated neural protein)
- GRIN2A (glutamate ionotropic receptor NMDA type subunit 2A)
- GNA11 (G protein subunit alpha 11)
- NUAK2 (NUAK family kinase 2)
- INCENP (inner centromere protein)
- GNG2 (G protein subunit gamma 2)
- CCNE2 (cyclin E2)
- GOLPH3L (golgi phosphoprotein 3 like)
- CCDC186 (coiled-coil domain containing 186)
- ERP44 (endoplasmic reticulum protein 44)
- DNASE1L1 (deoxyribonuclease 1 like 1)
